palbociclib_KATO III
Homo sapiens, Harmonizome dataset Tahoe Therapeutics Tahoe 100M Perturbation Atlas

palbociclib perturbation in KATO III cell line (Tahoe Therapeutics)

Set type: drug perturbation
Association: gene-drug perturbation associations by differential expression of gene following drug perturbation
Measurement: gene expression by RNA-seq

Increased expression (100):
MBNL2 EZR LMO7 KRT8 KRT18 CEACAM5 HSPA8 MYH9 ATXN1 TMC5 PTPRK RNF213 HLA-B APLP2 SPTBN1 PLEC FNDC3B LOC112694756 B2M HYOU1 LCN2 RALGAPA2 MACC1 PPP1R15A EXT1
AHR GDA SEPTIN9 PCSK5 SRRM2 P4HB AKAP13 TNFRSF21 GPRC5A ANXA1 IFI6 MYOF PGK1 HLA-A GCLC NFE2L1 CLDN4 IFI27 AKAP9 SHB RASEF MGAT5 SMAD3 MGAM2 SEL1L
ATF7IP2 CEMIP2 EIF4A2 VMP1 LRRTM4 GPX2 PRKN MCU DHFR COPG1 ATF3 PMM2 GFPT1 HIVEP2 NEDD4L BRD2 ERN1 EEF1A1 TXNIP ARHGEF12 CLMN TOM1L2 MYH14 HNRNPA1 AGR3
MUC1 C6orf62 STK24 RPN1 ADAM9 SAMD12 BAIAP2L1 EIF1 UBE2H UGT1A6 TSPAN3 CTNNA1 CNKSR3 SLC22A23 MPRIP SPTAN1 ARL15 GOLGB1 KRT19 LRBA SOS1 TRAK1 EXOC6B OAS1 ANXA11

Decreased expression (100):
NPSR1, HSPA5, PTMA, ANLN, TMSB10, MKI67, HSP90B1, TMEM123, HSP90AA1, DEK, TOP2A, SMC4, S100A6, ARL6IP1, HSD17B12, DIAPH3, ATP1B1, RPLP1, EHBP1, RRM2, S100A10, GNAS, H1-0, HMGA1, CEACAM6,
SCD, HMGB1, KPNB1, BRCA1, RPS24, PRKDC, ATAD2, SLC38A1, WDR45B, CALM2, POLA1, MAML2, EPCAM, ITGA6, ECT2, TPX2, HSPD1, PABPC1, TUBA1B, CBX3, TES, RAI1, RAD21, RPS25, NUCKS1,
HMGB2, CEMIP, TANC1, GAPDH, TFRC, CENPP, ANO1, FRMD5, RPL34, ITGA2, TPM4, RPS6, CENPF, CD46, FANCI, BAZ1B, TPT1, ANXA2, SYNE2, FAF1, AHNAK, RPL12, FLNB, SLCO1B3, SLC6A14,
S100A11, EZH2, RAD51B, PHLDA1, MTHFD1L, ASPH, CSE1L, NSD2, CCND1, RPS19, HELLS, HSPH1, ZMYND8, RPL35A, MYL12B, XPO1, TAF15, DLC1, YWHAE, RPS21, TRPS1, AGR2, SMC1A, KDM3A, KLK10
